Gene list: Indacaterol (maleate)_SW 1088
Species: Homo sapiens
Database: Harmonizome dataset Tahoe Therapeutics Tahoe 100M Perturbation Atlas
Description: Indacaterol (maleate) perturbation in SW 1088 cell line (Tahoe Therapeutics)
Set type: drug perturbation
Association: gene-drug perturbation associations by differential expression of gene following drug perturbation
Measurement: gene expression by RNA-seq

Increased expression (100):
- IGFBP3 (insulin like growth factor binding protein 3)
- GBE1 (1,4-alpha-glucan branching enzyme 1)
- B2M (beta-2-microglobulin)
- NRXN3 (neurexin 3)
- VEGFA (vascular endothelial growth factor A)
- ELL2 (elongation factor for RNA polymerase II 2)
- FNIP1 (folliculin interacting protein 1)
- TENT5A (terminal nucleotidyltransferase 5A)
- EFNA5 (ephrin A5)
- ZCCHC7 (zinc finger CCHC-type containing 7)
- TENT2 (terminal nucleotidyltransferase 2)
- DST (dystonin)
- TTC3 (tetratricopeptide repeat domain 3)
- TNKS (tankyrase)
- ZMIZ1 (zinc finger MIZ-type containing 1)
- MBNL2 (muscleblind like splicing regulator 2)
- LPP (LIM domain containing preferred translocation partner in lipoma)
- SBF2 (SET binding factor 2)
- CMIP (c-Maf inducing protein)
- NEDD4L (NEDD4 like E3 ubiquitin protein ligase)
- RABGEF1 (RAB guanine nucleotide exchange factor 1)
- LIMS1 (LIM zinc finger domain containing 1)
- NALF1 (NALCN channel auxiliary factor 1)
- ZBTB20 (zinc finger and BTB domain containing 20)
- NCOR2 (nuclear receptor corepressor 2)
- FAM13A (family with sequence similarity 13 member A)
- MED13L (mediator complex subunit 13L)
- PTPN14 (protein tyrosine phosphatase non-receptor type 14)
- RAD51B (RAD51 paralog B)
- NBAS (NBAS subunit of NRZ tethering complex)
- CLIC4 (CLIC family member 4)
- ITGA2 (integrin subunit alpha 2)
- ZMYND8 (zinc finger MYND-type containing 8)
- SIPA1L1 (signal induced proliferation associated 1 like 1)
- PRELID2 (PRELI domain containing 2)
- MAP2K1 (mitogen-activated protein kinase kinase 1)
- UBE2D3 (ubiquitin conjugating enzyme E2 D3)
- HSPA9 (heat shock protein family A (Hsp70) member 9)
- AGO3 (argonaute RISC catalytic component 3)
- GLRX (glutaredoxin)
- OSBPL3 (oxysterol binding protein like 3)
- SRGAP1 (SLIT-ROBO Rho GTPase activating protein 1)
- CDH13 (cadherin 13)
- F3 (coagulation factor III, tissue factor)
- MYH9 (myosin heavy chain 9)
- PCNX1 (pecanex 1)
- RIN2 (Ras and Rab interactor 2)
- UBA6 (ubiquitin like modifier activating enzyme 6)
- KCNMA1 (potassium calcium-activated channel subfamily M alpha 1)
- HNRNPC (heterogeneous nuclear ribonucleoprotein C)
- EIF4G3 (eukaryotic translation initiation factor 4 gamma 3)
- FAM13B (family with sequence similarity 13 member B)
- PDCD4 (programmed cell death 4)
- HIVEP2 (HIVEP zinc finger 2)
- NBEAL1 (neurobeachin like 1)
- XPO1 (exportin 1)
- SDK1 (sidekick cell adhesion molecule 1)
- KAZN (kazrin, periplakin interacting protein)
- GGNBP2 (gametogenetin binding protein 2)
- NAV1 (neuron navigator 1)
- EGFR (epidermal growth factor receptor)
- RAB6A (RAB6A, member RAS oncogene family)
- ZNF146 (zinc finger protein 146)
- SNX9 (sorting nexin 9)
- SLC41A2 (solute carrier family 41 member 2)
- DYNC2I1 (dynein 2 intermediate chain 1)
- MAML2 (mastermind like transcriptional coactivator 2)
- PDE4D (phosphodiesterase 4D)
- ASAP2 (ArfGAP with SH3 domain, ankyrin repeat and PH domain 2)
- CREB3L2 (cAMP responsive element binding protein 3 like 2)
- ERRFI1 (ERBB receptor feedback inhibitor 1)
- TMEM167A (transmembrane protein 167A)
- TMEM165 (transmembrane protein 165)
- RSRC2 (arginine and serine rich coiled-coil 2)
- SOX5 (SRY-box transcription factor 5)
- TNS3 (tensin 3)
- JAK1 (Janus kinase 1)
- BIRC6 (baculoviral IAP repeat containing 6)
- FMNL2 (formin like 2)
- TNKS2 (tankyrase 2)
- POLR2B (RNA polymerase II subunit B)
- SH3GL1 (SH3 domain containing GRB2 like 1, endophilin A2)
- LOC102724023 (glutamine amidotransferase class 1 domain containing 3B)
- GFPT1 (glutamine--fructose-6-phosphate transaminase 1)
- COG6 (component of oligomeric golgi complex 6)
- PID1 (phosphotyrosine interaction domain containing 1)
- BCAR3 (BCAR3 adaptor protein, NSP family member)
- PRKCA (protein kinase C alpha)
- ANKRD11 (ankyrin repeat domain 11)
- YAP1 (Yes1 associated transcriptional regulator)
- NF1 (neurofibromin 1)
- RANBP9 (RAN binding protein 9)
- PHF21A (PHD finger protein 21A)
- MYO1E (myosin IE)
- BUB3 (BUB3 mitotic checkpoint protein)
- RAPH1 (Ras association (RalGDS/AF-6) and pleckstrin homology domains 1)
- RALA (RAS like proto-oncogene A)
- CTNNA1 (catenin alpha 1)
- ZRANB2 (zinc finger RANBP2-type containing 2)
- INTS6 (integrator complex subunit 6)

Decreased expression (100):
GAPDH TMSB10 COL6A3 MT2A VIM TGFBI ZC3HAV1 HLA-B UBC AHNAK HSPA5 SDC4 TXNIP PTMA SEC31A ANXA2 CALU SRPK2 SERPINE1 FN1 SMAD3 ENO1 COL1A1 NDRG1 WTAP
FTL LDHA CAV1 COL1A2 H3-3B LOXL2 TAGLN2 FNDC3A MARCKS CALD1 B4GALT5 APLP2 EEF2 SPARC HS2ST1 ELF2 YWHAZ CLTC ERC2 ARL6IP1 LAMC1 GANAB FLNA PHLDA1 MAP4K4
PDIA3 PPP6R3 RPLP1 MMP14 HSP90B1 RAB10 ZEB2 USP34 CD44 CDK6 LONP2 DDX5 SPAG9 TRIO IQGAP1 TPM4 CCNI WAC RUNX2 ITGA5 ANKRD12 RBM25 GRB10 SOS1 LOC112694756
PPFIBP1 SEMA3A SOS2 RLIM PXMP2 ANXA5 CYP1B1 UBE2H FKBP10 FAT1 EXOC4 ITGA3 ZNF609 P4HA2 SFTPA2 RTN4 ATRX RPS27A SLC2A1 ECE1 GPCPD1 TPR CSDE1 ETS1 AHR
